Organism: Homo sapiens
Source: Harmonizome dataset Tahoe Therapeutics Tahoe 100M Perturbation Atlas
Set type: drug perturbation
Association: gene-drug perturbation associations by differential expression of gene following drug perturbation
Measurement: gene expression by RNA-seq

Increased expression (100):
GAPDH EEF2 UBC EEF1A1 EZR PCBP2 SRRM2 HSP90AB1 ENO1 FLNB GOLGA4 RPS2 DUSP4 GBE1 MKI67 NPM1 SFPQ BRD2 CTNNA1 ENO2 BNIP3L PLXNA1 FNIP1 NUP58 AMOTL2
PHLDA1 DNAJC5 ADAM10 BMP2K LOXL3 RPS27A RPL4 ZMYM2 PLK2 RBPJ SRSF4 TMF1 BAZ2A RELA EBNA1BP2 ANKRD36 POLR2A PTK2 TBC1D22A AGAP1 SBF2 HSPA8 PTPRF SET CENPF
UBA6 PRELID2 SRRM1 ASPH PNN PYGB BCLAF1 ADAM17 HIVEP2 HDGF SRPK2 TAC4 NBAS RPL21 HNRNPDL ATP13A3 IMMP2L EEF1G RBM39 TOP2A SRSF11 TM9SF4 EIF4A1 CALR SLC38A2
TPM3 P4HB ANO6 TLN1 SCAF8 KDM5C PGAM4 YEATS2 H1-4 OGA TRIP12 USP34 TPD52 BNIP3 CKAP5 PHC3 AHNAK SPTAN1 DHX40 HNRNPA1 MYH9 ITPRID2 TUBA1B DOCK5 CABIN1

Decreased expression (100):
HSPA5, TPT1, RPL35A, TMSB4X, SCD, CPED1, ERO1A, ANXA1, FOXP1, LOC112694756, RPLP0, MKLN1, RPL11, ACTG1, RPS19, RPLP1, NBEA, HSPD1, EGFR, SSBP2, RBMS3, RPL27A, RPL31, SERPINB1, B2M,
HSP90B1, RPS20, RPS24, RAD21, KMT2E, HSPH1, NFAT5, CCND1, BMP10, RPL34, PTMA, MSI2, TAF1D, IARS1, HNRNPU, CRIM1, EXT1, ENOX1, MED13, HNRNPK, GNB1, MATR3, HLA-B, RPL19, PDE4D,
PKM, FXR1, CAMKMT, ADAM9, OSMR, CLIP1, IFI16, ANKRD17, RTN3, EIF2S2, ZBTB20, PTPRG, LDHA, RPL7A, RPL12, EIF1, MBNL1, RIGI, SLC7A11, RPS21, PPM1B, IRF2BP2, GARS1, RLF, PRDX2,
PGK1, RPL7, ACBD6, SF3B1, ARHGEF10, RPS13, YBX1, MINDY2, RPS28, TMEM41B, TCF12, OLA1, PRUNE2, PSMD14, RAB1A, IFITM3, USP14, S100A4, EIF3H, SQSTM1, ARF1, CERT1, GNL3, RPS6, S100A6

Gene set: Naproxen_SNU-1
Naproxen perturbation in SNU-1 cell line (Tahoe Therapeutics)
